CPC010 HT29 6H-BRD-K28916077-10.0
Homo sapiens, Enrichr library LINCS L1000 Chem Pert

Set type: genes differentially expressed after treatment with a drug or compound
Resource: https://clue.io/

Up-regulated or higher (80):
- ABCA5 (ATP binding cassette subfamily A member 5)
- ACSBG1 (acyl-CoA synthetase bubblegum family member 1)
- ACTG1 (actin gamma 1)
- ADAM17 (ADAM metallopeptidase domain 17)
- ADH5 (alcohol dehydrogenase 5 (class III), chi polypeptide)
- ADRA2A (adrenoceptor alpha 2A)
- AK2 (adenylate kinase 2)
- AMDHD2 (amidohydrolase domain containing 2)
- ANKRA2 (ankyrin repeat family A member 2)
- AP1M2 (adaptor related protein complex 1 subunit mu 2)
- APOE (apolipoprotein E)
- ARHGAP25 (Rho GTPase activating protein 25)
- ARHGAP28 (Rho GTPase activating protein 28)
- ARHGEF3 (Rho guanine nucleotide exchange factor 3)
- ARID5B (AT-rich interaction domain 5B)
- ASIC2 (acid sensing ion channel subunit 2)
- ASXL2 (ASXL transcriptional regulator 2)
- ATP11A (ATPase phospholipid transporting 11A)
- ATP2B1 (ATPase plasma membrane Ca2+ transporting 1)
- ATP2B4 (ATPase plasma membrane Ca2+ transporting 4)
- BATF (basic leucine zipper ATF-like transcription factor)
- BLTP1 (bridge-like lipid transfer protein family member 1)
- BTD (biotinidase)
- CACNG5 (calcium voltage-gated channel auxiliary subunit gamma 5)
- CASC3 (CASC3 exon junction complex subunit)
- CBFA2T2 (CBFA2/RUNX1 partner transcriptional co-repressor 2)
- CCDC106 (coiled-coil domain containing 106)
- CCL25 (C-C motif chemokine ligand 25)
- CCR9 (C-C motif chemokine receptor 9)
- CEP72 (centrosomal protein 72)
- CHRNG (cholinergic receptor nicotinic gamma subunit)
- CIB2 (calcium and integrin binding family member 2)
- CMAS (cytidine monophosphate N-acetylneuraminic acid synthetase)
- COL1A1 (collagen type I alpha 1 chain)
- CTRB2 (chymotrypsinogen B2)
- DDIT4 (DNA damage inducible transcript 4)
- DDX31 (DEAD-box helicase 31)
- DLEC1 (DLEC1 cilia and flagella associated protein)
- DLGAP4 (DLG associated protein 4)
- DSG2 (desmoglein 2)
- DUSP5 (dual specificity phosphatase 5)
- EML4 (EMAP like 4)
- EP400 (E1A binding protein p400)
- ESR1 (estrogen receptor 1)
- FAIM (Fas apoptotic inhibitory molecule)
- FAM149B1 (family with sequence similarity 149 member B1)
- FDFT1 (farnesyl-diphosphate farnesyltransferase 1)
- GABRB3 (gamma-aminobutyric acid type A receptor subunit beta3)
- GBX2 (gastrulation brain homeobox 2)
- GTSE1 (G2 and S-phase expressed 1)
- HDC (histidine decarboxylase)
- HLA-DRA (major histocompatibility complex, class II, DR alpha)
- HLF (HLF transcription factor, PAR bZIP family member)
- HOMER2 (homer scaffold protein 2)
- IL17RC (interleukin 17 receptor C)
- IL22RA1 (interleukin 22 receptor subunit alpha 1)
- IL27RA (interleukin 27 receptor subunit alpha)
- ITPR1 (inositol 1,4,5-trisphosphate receptor type 1)
- JPT2 (Jupiter microtubule associated homolog 2)
- KCNK5 (potassium two pore domain channel subfamily K member 5)
- KIF5C (kinesin family member 5C)
- LEPR (leptin receptor)
- MAP3K7 (mitogen-activated protein kinase kinase kinase 7)
- NAXD (NAD(P)HX dehydratase)
- NFATC3 (nuclear factor of activated T cells 3)
- NUDT21 (nudix hydrolase 21)
- PKP3 (plakophilin 3)
- PMM2 (phosphomannomutase 2)
- PNMA2 (PNMA family member 2)
- PRL (prolactin)
- PTK2B (protein tyrosine kinase 2 beta)
- RAC2 (Rac family small GTPase 2)
- RBM15B (RNA binding motif protein 15B)
- RBMX (RNA binding motif protein X-linked)
- SORBS3 (sorbin and SH3 domain containing 3)
- SYNGR3 (synaptogyrin 3)
- TCERG1 (transcription elongation regulator 1)
- UBQLN2 (ubiquilin 2)
- XK (X-linked Kx blood group antigen, Kell and VPS13A binding protein)
- YJU2 (YJU2 splicing factor homolog)

Down-regulated or lower (10):
OTOF, MAN2B1, EGFR, OXCT1, CD320, AMBN, ELAVL1, CACNA1I, PSMD10, PLEKHM1
